Perturbed factor: SOX11 (DataSet_03_237)
Organism: Homo sapiens
Source: KnockTF
Method: differential expression after knockdown or knockout of a transcription factor or cofactor; direction is not given

Most changed genes, in the source's order (500):
MAGEC1, MAL2, EPHB1, OR10Z1, HDAC9, CCL23, LINS1, PIK3CG, COL2A1, SCARNA11, PFKFB1, KLB, SLC30A8, XKR6, CALHM3, SCARNA14, WDR86, HOXB1, PKHD1L1, LEMD1, APLNR, KRTAP1-1, SNORA79, CKMT1A, LOC645752,
LRTM1, WNT2, SCUBE3, NFE2, INS-IGF2, UNC5CL, ATP4A, SNORA11D, SGCZ, SYT17, FOXS1, GPM6A, CRYGC, RXRG, SCARNA20, ALOX12, DNAI1, OR10A4, ITIH3, SCARNA8, CDX4, OR2W5, BST2, AMBN, KCNE3,
ZP2, DGCR5, HAS2, NPY, DEFB136, IFNE, TDO2, GPR22, IGDCC3, TMEM266, C16orf89, OR4L1, CLDN25, IFI30, KRTAP7-1, PKD1L1-AS1, APOE, PTH1R, TMIE, ATP6V0D2, COL9A2, SYNGAP1, SYF2, ANXA8L1, SLITRK4,
XAB2, OR5M1, OR2AT4, SCEL, CRYBB1, PIWIL2, EDN2, TMEM190, HPN, SLCO4A1, ADGRE3, OR10X1, MAL, TRH, ZNF541, CIMAP1C, H19, PCNAP1, IL4I1, NUDT11, KLHL30, LAPTM5, WDR1, VTRNA1-1, PRR15L,
SNORA11B, TMEM109, PER3P1, SCARNA16, NLGN4Y, TAC4, C16orf82, SLCO2A1, CST11, OR52J3, FOLH1B, DNASE2B, P2RX6P, EEF1A2, PDK4, RASL11B, IL1B, ECSCR, SNORA11C, CXCL10, C5orf47, GNGT2, CIMIP1, MMEL1, PTPRVP,
ZNF681, GNRHR, SCT, ABHD1, CHAC2, SOX14, TTC9B, CARNS1, PRDX2, AQP3, NDST1, SPINT4, HAL, ZNF593, SLC14A1, GSC, INSL6, CR2, KCND1, SNORD108, PRR5L, TPPP3, CPNE5, SLC40A1, LIMK1,
MYB, CCT8L2, LOC100131496, MALL, KANK4, HIGD2A, OR6C3, IGSF21, SCARNA13, KRTAP13-4, P2RX1, ITGAM, ZG16B, HNRNPA1L2, PGK2, ENTPD8, OR4D2, SOX11, CYP4F2, SCARNA23, SCARNA18, CANT1, TARM1, FHIP1A, OVOL1,
CD3E, HS3ST2, AZGP1P1, SIPA1L3, SLN, CCNO, AP3B2, LINGO1, GAL3ST1, CRYGN, PPP1R14C, CYP1A1, HSD17B14, GARNL3, CFHR2, HNRNPA1, PTH, KRTAP12-3, OR9A4, GATA1, TSPYL3, H2AX, ICA1L, SERPINF2, PNPLA7,
RMST, CETP, KCTD8, OR4F6, PROC, TLR8, KCNK2, TMEM92, GALNT8, AMBP, BAIAP2L2, PLD4, AK7, CARM1, LCTL, GNA14, NDP, C4B, SNORD66, HSFY1P1, ZCWPW2, SH2D6, ADAMTS10, RENBP, AIFM3,
ABCA7, ASB12, FXYD1, KRT6B, KIAA2013, PDXP, CA9, FPGT-TNNI3K, WNT11, CBFA2T3, GRIK1-AS1, LTC4S, GDF10, VNN2, LMNB2, H1-10, KIF5A, CSN3, RARRES1, SLC22A1, LOC728819, ACTR2, MTCH2, APOC1, MYO1F,
DYNLRB2, CES4A, SCGB1D4, NXPH1, WDTC1, OR4K14, ARHGAP1, CYTL1, CHRM4, EPOP, PLAC1, LDLRAD2, LEFTY1, STAR, SNORD64, OR2M5, ADGRL3, HYAL1, COL9A3, LOC339529, METTL9, CPXM1, F2RL1, AWAT1, NEU2,
FER1L4, SDC2, KREMEN1, WFIKKN1, TAS2R13, LOC284632, MEPE, OR5B3, CSF1R, CATSPER1, SKA1, ETV7, HOXA10, SCARNA10, SNORD42A, FAM53A, GNGT1, RGS1, PLEKHA6, GNMT, SAA4, XKR7, PITX2, DMRTA1, CHAD,
CCR7, TAS1R1, IL20, SLC26A7, CFAP20DC, MET, ANGPTL6, PNMA2, TMC6, ABCG4, SULT1A2, TMEM125, ASB9, CPZ, LRRC36, LST1, DAPK2, DCAF8L1, NEAT1, CCDC138, CDNF, ADGRA1, TMEM158, FPR3, MGC16025,
GABRR2, PIK3R2, CRNN, NOVA2, ZNF683, EBI3, TP53INP1, DKKL1, ADAM32, TG, CPN1, TNFRSF4, RASA3, SCARNA4, LSM14B, PLXDC1, MESTIT1, HNF1B, BMF, TRIML2, ATPAF1, LOC100287846, PRR11, VWA3A, NETO2,
TRIL, ZAR1, FZR1, ACP5, TM4SF4, DNAI7, NFIC, C4A, ANO2, TLE6, TSGA10, CFI, LCA5L, KRTAP10-5, TNNC1, NMS, UBQLNL, C11orf52, SLC6A16, TXLNB, SMIM43, RGS11, GNA12, CDCA4, VCPIP1,
NCCRP1, PRG2, CCDC160, HAPLN1, HOXB4, CBX2, C1QTNF6, PDE6C, CACNG6, KCTD18, ANKRD1, RAB26, SOCS2, ORC1, LCN9, PCDH8, TSPAN12, HDC, PTBP2, LOC100128361, PCGF3, TIMP2, CCDC28A, CPT1B, MYOZ3,
SNORD71, KLRG1, RPS6KA4, SIAH3, RRAD, SLC33A2, STX1B, RIBC1, CDC6, CDIPT, TADA3, CLEC4C, BIRC3, ICAM1, KISS1R, SGCA, KCTD4, B3GALT6, LOC442028, HHLA2, MLN, ST6GALNAC2, HSD17B2, PAQR4, NIBAN1,
DMBT1, SYNPO2L, SNORD74, FAM171A1, ABCA4, GABRA1, PRAMEF6, SCAMP5, SCARNA15, SH3GL2, VCAN, OR9G9, ARF1, TRIB3, ADAM20, DEFB113, CCNB1IP1, FAM111B, S1PR4, RBM15B, MIR92A1, UHRF1, GPR146, SLC39A2, ELMOD1,
ZBTB7A, P2RX5, OR8D4, C3orf70, C1orf87, PNMA3, HOXA5, ALPL, NICN1, IGSF5, PRKCA, FBXO32, RHCE, CMKLR2, IGDCC4, PATL2, AZU1, PLP1, CPEB3, SEMA3B, NPM2, ZFAND3, SLC1A6, PROX1, P2RY14,
HBB, BTC, SNORA74B, SCARNA1, SERPINB9, ASB9P1, TCF3, MRGPRD, NCAM1, MYCBPAP, RNU12, C3, LOC200772, KCNG1, COASY, PLCB2, SPINK4, CRISP2, PLVAP, TTYH3, PRSS3, TLCD2, NRADDP, FGF17, ADORA2A
